Organism: Homo sapiens
Source: Enrichr library Old CMAP
Set type: genes differentially expressed after treatment with a drug or compound
Resource: http://www.broadinstitute.org/cmap/

Up-regulated or higher (100):
AKR1D1, APOC4, APOD, AQP3, ARC, ATF3, ATP6V0A4, B4GALT1, BAZ2A, BLZF1, BMP4, CACNB1, CCKBR, CCL5, CCNG2, CD55, CD6, CDKN1A, CDKN1C, CEP152, CHAC1, CHRNB3, CLEC1A, CLEC2D, COL14A1,
CRYAB, CXCL2, CXCR6, CYP2J2, DDIT3, DDIT4, DNAJB9, DSCAM, DUSP1, EGR1, F2RL2, FAAH, FCGBP, FOS, FOSB, G3BP1, GABRA1, GJA8, GK, GLP1R, GPR75, GRB7, GRIA3, GSTT2, HERPUD1,
HLA-DOA, HSPA6, IL24, IL33R, IL6, ITGB8, JUN, JUNB, KCNK13, KLHL24, LOC100287076, LOC100288944, LOC100290557, LSAMP, MAP7D3, MARK1, MEF2D, MMP10, MMP13, MYOZ1, NAB2, NEAT1, NPC1, NR4A2, NRG1,
NUP88, NUPR1, OMD, PCDH17, PHF3, PLAAT1, PPARD, PPEF1, RCE1, RGS4, RRP12, SAT1, SLC45A2, SLC7A11, SMURF1, SOX17, STC1, STC2, STUM, TESPA1, TEX14, TNFSF9, TNKS, TRIB3, ZNF165

Down-regulated or lower (100):
- RHOBTB2 (Rho related BTB domain containing 2)
- SUOX (sulfite oxidase)
- ZNF239 (zinc finger protein 239)
- IL1RAPL2 (interleukin 1 receptor accessory protein like 2)
- NAT10 (N-acetyltransferase 10)
- ACVR2B (activin A receptor type 2B)
- GUCY1A1 (guanylate cyclase 1 soluble subunit alpha 1)
- ZNF606 (zinc finger protein 606)
- HDAC4 (histone deacetylase 4)
- LOC171220
- GLI3 (GLI family zinc finger 3)
- SYNPO (synaptopodin)
- RRS1 (regulator of ribosome synthesis 1)
- BTF3P11 (basic transcription factor 3 pseudogene 11)
- H1-3 (H1.3 linker histone, cluster member)
- NFKBIL1 (NFKB inhibitor like 1)
- POLE (DNA polymerase epsilon, catalytic subunit)
- RBM14 (RNA binding motif protein 14)
- KYAT1 (kynurenine aminotransferase 1)
- OVGP1 (oviductal glycoprotein 1)
- RARS1 (arginyl-tRNA synthetase 1)
- SLITRK5 (SLIT and NTRK like family member 5)
- MRM1 (mitochondrial rRNA methyltransferase 1)
- TUBGCP5 (tubulin gamma complex component 5)
- GPALPP1 (GPALPP motifs containing 1)
- SEMA4D (semaphorin 4D)
- CWF19L1 (CWF19 like cell cycle control factor 1)
- DLEU2 (deleted in lymphocytic leukemia 2)
- NOD1 (nucleotide binding oligomerization domain containing 1)
- MED24 (mediator complex subunit 24)
- LOC257152
- NTSR1 (neurotensin receptor 1)
- MLYCD (malonyl-CoA decarboxylase)
- ADAT1 (adenosine deaminase tRNA specific 1)
- POLA2 (DNA polymerase alpha 2, accessory subunit)
- FBXW7 (F-box and WD repeat domain containing 7)
- CATSPERZ (catsper channel auxiliary subunit zeta)
- BRIX1 (biogenesis of ribosomes BRX1)
- CAPN15 (calpain 15)
- CDC7 (cell division cycle 7)
- CDC42EP1 (CDC42 effector protein 1)
- LMNB1 (lamin B1)
- TRIM66 (tripartite motif containing 66)
- ZNF668 (zinc finger protein 668)
- DTL (denticleless E3 ubiquitin protein ligase adapter)
- MYBBP1A (MYB binding protein 1a)
- ZNF428 (zinc finger protein 428)
- TBC1D31 (TBC1 domain family member 31)
- CPLANE1 (ciliogenesis and planar polarity effector complex subunit 1)
- NPR3 (natriuretic peptide receptor 3)
- ZNF107 (zinc finger protein 107)
- CAND2 (cullin associated and neddylation dissociated 2 (putative))
- PLPPR4 (phospholipid phosphatase related 4)
- GNAZ (G protein subunit alpha z)
- ZFP30 (ZFP30 zinc finger protein)
- FBXL7 (F-box and leucine rich repeat protein 7)
- FAAP100 (FA core complex associated protein 100)
- ANP32A-IT1 (ANP32A intronic transcript 1)
- NOL10 (nucleolar protein 10)
- ZNF528 (zinc finger protein 528)
- WDR43 (WD repeat domain 43)
- THBS3 (thrombospondin 3)
- NTHL1 (nth like DNA glycosylase 1)
- ORC1 (origin recognition complex subunit 1)
- TFAP4 (transcription factor AP-4)
- FZD3 (frizzled class receptor 3)
- XK (X-linked Kx blood group antigen, Kell and VPS13A binding protein)
- TMEM242 (transmembrane protein 242)
- ACTG2 (actin gamma 2, smooth muscle)
- POP1 (POP1 ribonuclease P/MRP subunit)
- EAF2 (ELL associated factor 2)
- CHMP6 (charged multivesicular body protein 6)
- MOCS3 (molybdenum cofactor synthesis 3)
- MPP3 (MAGUK p55 scaffold protein 3)
- CABYR (calcium binding tyrosine phosphorylation regulated)
- ST3GAL5 (ST3 beta-galactoside alpha-2,3-sialyltransferase 5)
- AGMAT (agmatinase (putative))
- NOL12 (nucleolar protein 12)
- ERF (ETS2 repressor factor)
- HOXC10 (homeobox C10)
- PRR3 (proline rich 3)
- ZNF768 (zinc finger protein 768)
- DNA2 (DNA replication helicase/nuclease 2)
- HSD17B8 (hydroxysteroid 17-beta dehydrogenase 8)
- AOC2 (amine oxidase copper containing 2)
- GABBR1 (gamma-aminobutyric acid type B receptor subunit 1)
- IMPACT (impact RWD domain protein)
- TRDMT1 (tRNA aspartic acid methyltransferase 1)
- ZW10 (zw10 kinetochore protein)
- WDR25 (WD repeat domain 25)
- MAPK12 (mitogen-activated protein kinase 12)
- MRM3 (mitochondrial rRNA methyltransferase 3)
- MRPS34 (mitochondrial ribosomal protein S34)
- ACAD10 (acyl-CoA dehydrogenase family member 10)
- PAIP2B (poly(A) binding protein interacting protein 2B)
- PALMD (palmdelphin)
- BDKRB1 (bradykinin receptor B1)
- GALNT11 (polypeptide N-acetylgalactosaminyltransferase 11)
- DNAJC24 (DnaJ heat shock protein family (Hsp40) member C24)
- DDX31 (DEAD-box helicase 31)

Gene list: thioridazine-4085
